nomifensine-7217
Homo sapiens, Harmonizome dataset CMAP Signatures of Differentially Expressed Genes for Small Molecules

Set type: small molecule perturbation
Association: gene-small molecule associations by differential expression of gene following small molecule perturbation
Measurement: gene expression by microarray

Increased expression (97):
- AAMDC (adipogenesis associated Mth938 domain containing)
- ACRV1 (acrosomal vesicle protein 1)
- ADAM12 (ADAM metallopeptidase domain 12)
- ADAMDEC1 (ADAM like decysin 1)
- ADRB1 (adrenoceptor beta 1)
- AFDN (afadin, adherens junction formation factor)
- ARVCF (ARVCF delta catenin family member)
- ATF7IP (activating transcription factor 7 interacting protein)
- BAIAP2 (BAR/IMD domain containing adaptor protein 2)
- BCL2L10 (BCL2 like 10)
- BGN (biglycan)
- BLTP1 (bridge-like lipid transfer protein family member 1)
- BTF3P11 (basic transcription factor 3 pseudogene 11)
- CA5BP1 (carbonic anhydrase 5B pseudogene 1)
- CACNA1H (calcium voltage-gated channel subunit alpha1 H)
- CACNB4 (calcium voltage-gated channel auxiliary subunit beta 4)
- CALB2 (calbindin 2)
- CCHCR1 (coiled-coil alpha-helical rod protein 1)
- CD52 (CD52 molecule)
- CDH15 (cadherin 15)
- CHST2 (carbohydrate sulfotransferase 2)
- COL5A2 (collagen type V alpha 2 chain)
- COPZ2 (coat protein complex I subunit zeta 2)
- CR1 (complement C3b/C4b receptor 1 (Knops blood group))
- CRIP1 (cysteine rich protein 1)
- CYP3A43 (cytochrome P450 family 3 subfamily A member 43)
- DDX6 (DEAD-box helicase 6)
- DHX34 (DExH-box helicase 34)
- DIMT1 (DIM1 rRNA methyltransferase and ribosome maturation factor)
- DLC1 (DLC1 Rho GTPase activating protein)
- DNASE1L3 (deoxyribonuclease 1L3)
- DOK1 (docking protein 1)
- DOK4 (docking protein 4)
- DUSP26 (dual specificity phosphatase 26)
- DYSF (dysferlin)
- EXOG (exo/endonuclease G)
- FAM182B (family with sequence similarity 182 member B)
- GNAS (GNAS complex locus)
- GSTA3 (glutathione S-transferase alpha 3)
- GSTCD (glutathione S-transferase C-terminal domain containing)
- HLA-DPA1 (major histocompatibility complex, class II, DP alpha 1)
- HR (HR lysine demethylase and nuclear receptor corepressor)
- IFI6 (interferon alpha inducible protein 6)
- IFITM1 (interferon induced transmembrane protein 1)
- IFT122 (intraflagellar transport 122)
- IQCK (IQ motif containing K)
- KDM4B (lysine demethylase 4B)
- KDM5C (lysine demethylase 5C)
- KIDINS220 (kinase D interacting substrate 220)
- KLRA1P (killer cell lectin like receptor A1, pseudogene)
- L3MBTL1 (L3MBTL histone methyl-lysine binding protein 1)
- LIME1 (Lck interacting transmembrane adaptor 1)
- LLGL1 (LLGL scribble cell polarity complex component 1)
- LLPH (LLP homolog, long-term synaptic facilitation factor)
- LSM14B (LSM family member 14B)
- LTC4S (leukotriene C4 synthase)
- LYL1 (LYL1 basic helix-loop-helix family member)
- MAOA (monoamine oxidase A)
- MDM2 (MDM2 proto-oncogene)
- MMP14 (matrix metallopeptidase 14)
- MTSS2 (MTSS I-BAR domain containing 2)
- MYRIP (myosin VIIA and Rab interacting protein)
- NOX5 (NADPH oxidase 5)
- NPAS3 (neuronal PAS domain protein 3)
- NPHS2 (NPHS2 stomatin family member, podocin)
- OAS1 (2'-5'-oligoadenylate synthetase 1)
- OPCML (opioid binding protein/cell adhesion molecule like)
- OR2F1 (olfactory receptor family 2 subfamily F member 1)
- PAPOLA (poly(A) polymerase alpha)
- PAX5 (paired box 5)
- PLK4 (polo like kinase 4)
- PPP1R14D (protein phosphatase 1 regulatory inhibitor subunit 14D)
- PRAME (PRAME nuclear receptor transcriptional regulator)
- PRKAR1B (protein kinase cAMP-dependent type I regulatory subunit beta)
- PRX (periaxin)
- R3HDM1 (R3H domain containing 1)
- RANBP3 (RAN binding protein 3)
- RIC3 (RIC3 acetylcholine receptor chaperone)
- RPS14 (ribosomal protein S14)
- RPS3A (ribosomal protein S3A)
- SCGB2A2 (secretoglobin family 2A member 2)
- SERPINF1 (serpin family F member 1)
- SFRP1 (secreted frizzled related protein 1)
- SIGLEC6 (sialic acid binding Ig like lectin 6)
- SLA (Src like adaptor)
- SLC19A1 (solute carrier family 19 member 1)
- SLC22A14 (solute carrier family 22 member 14)
- SPAG8 (sperm associated antigen 8)
- SPHK2 (sphingosine kinase 2)
- SVEP1 (sushi, von Willebrand factor type A, EGF and pentraxin domain containing 1)
- SYBU (syntabulin)
- TAT (tyrosine aminotransferase)
- TPD52 (tumor protein D52)
- UBOX5 (U-box domain containing 5)
- VWA5A (von Willebrand factor A domain containing 5A)
- XYLB (xylulokinase)
- YOD1 (YOD1 deubiquitinase)

Decreased expression (97):
- MANEA (mannosidase endo-alpha)
- MKLN1 (muskelin 1)
- NDUFAF7 (NADH:ubiquinone oxidoreductase complex assembly factor 7)
- ATP7B (ATPase copper transporting beta)
- GLS2 (glutaminase 2)
- WDR19 (WD repeat domain 19)
- STBD1 (starch binding domain 1)
- RPL13P5 (ribosomal protein L13 pseudogene 5)
- CEP72 (centrosomal protein 72)
- YBX2 (Y-box binding protein 2)
- CTNNBL1 (catenin beta like 1)
- BRAF (B-Raf proto-oncogene, serine/threonine kinase)
- LRRC8E (leucine rich repeat containing 8 VRAC subunit E)
- ALKBH4 (alkB homolog 4, lysine demethylase)
- VPS37B (VPS37B subunit of ESCRT-I)
- ZMAT5 (zinc finger matrin-type 5)
- KREMEN2 (kringle containing transmembrane protein 2)
- DEAF1 (DEAF1 transcription factor)
- SLC25A28 (solute carrier family 25 member 28)
- AARSD1 (alanyl-tRNA synthetase domain containing 1)
- SHARPIN (SHANK associated RH domain interactor)
- ZKSCAN3 (zinc finger with KRAB and SCAN domains 3)
- AXIN1 (axin 1)
- SLC26A6 (solute carrier family 26 member 6)
- RP2 (RP2 activator of ARL3 GTPase)
- EPPK1 (epiplakin 1)
- PTPN13 (protein tyrosine phosphatase non-receptor type 13)
- FANCF (FA complementation group F)
- CAPG (capping actin protein, gelsolin like)
- LOC642236
- SIK1 (salt inducible kinase 1)
- COBL (cordon-bleu WH2 repeat protein)
- CLSPN (claspin)
- AZI2 (5-azacytidine induced 2)
- SYT17 (synaptotagmin 17)
- MYO1D (myosin ID)
- PLA2G15 (phospholipase A2 group XV)
- SLC35C1 (solute carrier family 35 member C1)
- RRP9 (ribosomal RNA processing 9, U3 small nucleolar RNA binding protein)
- GATA6 (GATA binding protein 6)
- SYNJ2BP (synaptojanin 2 binding protein)
- MOSPD3 (motile sperm domain containing 3)
- TTC23 (tetratricopeptide repeat domain 23)
- GUSBP3 (GUSB pseudogene 3)
- LRRC20 (leucine rich repeat containing 20)
- GNE (glucosamine (UDP-N-acetyl)-2-epimerase/N-acetylmannosamine kinase)
- SYNGR3 (synaptogyrin 3)
- SLC9A1 (solute carrier family 9 member A1)
- MXD3 (MAX dimerization protein 3)
- CNNM4 (cyclin and CBS domain divalent metal cation transport mediator 4)
- ABHD14A (abhydrolase domain containing 14A)
- THNSL1 (threonine synthase like 1)
- TUT1 (terminal uridylyl transferase 1, U6 snRNA-specific)
- PTPN9 (protein tyrosine phosphatase non-receptor type 9)
- AHR (aryl hydrocarbon receptor)
- C17orf75 (chromosome 17 open reading frame 75)
- LRFN3 (leucine rich repeat and fibronectin type III domain containing 3)
- TMOD3 (tropomodulin 3)
- VWA1 (von Willebrand factor A domain containing 1)
- PELI1 (pellino E3 ubiquitin protein ligase 1)
- ASPHD1 (aspartate beta-hydroxylase domain containing 1)
- ZNHIT2 (zinc finger HIT-type containing 2)
- ZDHHC13 (zDHHC palmitoyltransferase 13)
- LRFN4 (leucine rich repeat and fibronectin type III domain containing 4)
- ZNF322P1 (zinc finger protein 322 pseudogene 1)
- C10orf88 (chromosome 10 open reading frame 88)
- TIMM50 (translocase of inner mitochondrial membrane 50)
- TRAPPC2 (trafficking protein particle complex subunit 2)
- SPAG1 (sperm associated antigen 1)
- FOXRED2 (FAD dependent oxidoreductase domain containing 2)
- MYO1E (myosin IE)
- SNHG3 (small nucleolar RNA host gene 3)
- RAC3 (Rac family small GTPase 3)
- POLH (DNA polymerase eta)
- CLDN15 (claudin 15)
- ZBTB6 (zinc finger and BTB domain containing 6)
- ZNF573 (zinc finger protein 573)
- KAT2A (lysine acetyltransferase 2A)
- MAP7D1 (MAP7 domain containing 1)
- NKAIN1 (sodium/potassium transporting ATPase interacting 1)
- NDE1 (nudE neurodevelopment protein 1)
- RTL10 (retrotransposon Gag like 10)
- ARFGAP1 (ARF GTPase activating protein 1)
- PLD2 (phospholipase D2)
- MINDY3 (MINDY lysine 48 deubiquitinase 3)
- RHBDF2 (rhomboid 5 homolog 2)
- PTBP2 (polypyrimidine tract binding protein 2)
- MMP15 (matrix metallopeptidase 15)
- ROM1 (retinal outer segment membrane protein 1)
- BAK1 (BCL2 antagonist/killer 1)
- MANBA (mannosidase beta)
- XYLT2 (xylosyltransferase 2)
- DUSP8 (dual specificity phosphatase 8)
- TSPAN1 (tetraspanin 1)
- C9orf40 (chromosome 9 open reading frame 40)
- RPAP2 (RNA polymerase II associated protein 2)
- ANKS1A (ankyrin repeat and sterile alpha motif domain containing 1A)
